LJP007 HCC515 24H-dasatinib-3.33
Homo sapiens, Enrichr library LINCS L1000 Chem Pert

Set type: genes differentially expressed after treatment with a drug or compound
Resource: https://clue.io/

Up-regulated or higher (79):
ABAT, ASNS, ASS1, BAD, CA12, CAPG, CAPN1, CCPG1, CFB, CHST15, CIRBP, CLDN10, COL1A1, CP, CPD, CST1, CTSC, CXCL5, CYP4B1, DEPTOR, DLG5, DMTF1, DNAJC12, EGFL6, FGA,
FN1, FOXO4, FTO, H2AC6, HLA-DQA1, HMGN3, HSD17B4, ITM2C, KDELR1, LCN2, MAGED2, MME, MUC1, NEAT1, NNMT, NUPR1, PBXIP1, PECR, PEG3, PLAAT4, PLEKHA5, PLXNB1, PON2, PXDN, PYCR1,
RARRES1, RASA1, RCBTB2, RETREG1, RGS1, RHOBTB3, ROBO1, S100A14, SCNN1A, SERINC5, SHC1, SLC38A2, SLC4A4, SLC7A11, SNHG32, SOD2, SULT1A1, SYT17, TM7SF2, TPP1, TSPAN7, UBA7, UCP2, USP34, VAT1,
WFDC2, WIPI1, ZNF91, ZSCAN18

Down-regulated or lower (77):
- AHNAK2 (AHNAK nucleoprotein 2)
- ALDH1A2 (aldehyde dehydrogenase 1 family member A2)
- ALDH1A3 (aldehyde dehydrogenase 1 family member A3)
- ANXA3 (annexin A3)
- AP1S2 (adaptor related protein complex 1 subunit sigma 2)
- APOBEC3B (apolipoprotein B mRNA editing enzyme catalytic subunit 3B)
- ARL4C (ARF like GTPase 4C)
- BIRC5 (baculoviral IAP repeat containing 5)
- CCL2 (C-C motif chemokine ligand 2)
- CCND1 (cyclin D1)
- CD24 (CD24 molecule)
- CDC20 (cell division cycle 20)
- CDC42 (cell division cycle 42)
- CDK1 (cyclin dependent kinase 1)
- CENPU (centromere protein U)
- CKS2 (CDC28 protein kinase regulatory subunit 2)
- CLU (clusterin)
- CXCL14 (C-X-C motif chemokine ligand 14)
- DDB2 (damage specific DNA binding protein 2)
- DTL (denticleless E3 ubiquitin protein ligase adapter)
- DUSP4 (dual specificity phosphatase 4)
- EFEMP1 (EGF-like fibulin extracellular matrix protein 1)
- EGFR (epidermal growth factor receptor)
- EIF5A (eukaryotic translation initiation factor 5A)
- EPHA2 (EPH receptor A2)
- EPHB2 (EPH receptor B2)
- ETS2 (ETS proto-oncogene 2, transcription factor)
- EZH2 (enhancer of zeste 2 polycomb repressive complex 2 subunit)
- FOSL1 (FOS like 1, AP-1 transcription factor subunit)
- GATA6 (GATA binding protein 6)
- GEM (GTP binding protein overexpressed in skeletal muscle)
- GLIPR1 (GLI pathogenesis related 1)
- H2AZ1 (H2A.Z variant histone 1)
- HBEGF (heparin binding EGF like growth factor)
- HMGB2 (high mobility group box 2)
- IER3 (immediate early response 3)
- IGHD (immunoglobulin heavy constant delta)
- IL13RA2 (interleukin 13 receptor subunit alpha 2)
- KIF14 (kinesin family member 14)
- KLF4 (KLF transcription factor 4)
- LCP1 (lymphocyte cytosolic protein 1)
- ME2 (malic enzyme 2)
- MGLL (monoglyceride lipase)
- MGP (matrix Gla protein)
- MKI67 (marker of proliferation Ki-67)
- NES (nestin)
- ORC1 (origin recognition complex subunit 1)
- PCLAF (PCNA clamp associated factor)
- PCNA (proliferating cell nuclear antigen)
- PDLIM1 (PDZ and LIM domain 1)
- PHLDA2 (pleckstrin homology like domain family A member 2)
- PLAC8 (placenta associated 8)
- PLAT (plasminogen activator, tissue type)
- PLAUR (plasminogen activator, urokinase receptor)
- PMEPA1 (prostate transmembrane protein, androgen induced 1)
- PMP22 (peripheral myelin protein 22)
- PNP (purine nucleoside phosphorylase)
- PPIC (peptidylprolyl isomerase C)
- PRKAR2B (protein kinase cAMP-dependent type II regulatory subunit beta)
- RNASE2 (ribonuclease A family member 2)
- SFRP1 (secreted frizzled related protein 1)
- SLC43A3 (solute carrier family 43 member 3)
- SOX9 (SRY-box transcription factor 9)
- SPRY2 (sprouty RTK signaling antagonist 2)
- STX1A (syntaxin 1A)
- SYNM (synemin)
- TAGLN2 (transgelin 2)
- TCL1A (TCL1 family AKT coactivator A)
- TM4SF1 (transmembrane 4 L six family member 1)
- TMEM158 (transmembrane protein 158)
- TOP2A (DNA topoisomerase II alpha)
- TPM1 (tropomyosin 1)
- TUBA4A (tubulin alpha 4a)
- TUBB2A (tubulin beta 2A class IIa)
- TUBB4B (tubulin beta 4B class IVb)
- TYMS (thymidylate synthetase)
- VCAN (versican)
